Silenced gene: ZCCHC8
Species: Homo sapiens
Database: CM4AI KOLF21J CRISPRi Gene Perturbation Atlas, Harmonizome

Up-regulated genes (261):
AANAT, ACBD3, ACKR1, ACSM1, AEBP2, AKR7L, AMDHD1, ANXA1, AOPEP, AP3B2, ARHGAP15, ARMH1, ARMS2, ASAH2, ASCL2, ATP13A5, ATXN7L1, AVP, AVPR1B, B3GALT2, B3GNT8, BAAT, BFSP2, C13orf42, C2orf66,
C3orf18, C3orf22, CABCOCO1, CACNG2, CACNG4, CAGE1, CARD16, CATSPERE, CCDC200, CD164L2, CD177, CD248, CD3D, CD48, CDC7, CEACAM1, CELSR1, CFAP99, CHRNB3, CIBAR2, CIST1, CLEC14A, CLOCK, CMPK2, COL17A1,
COLEC12, COX14, CSNK2A2IP, CTHRC1, CYB561D2, CYP2E1, DAP3, DDTL, DDX39B, DHRS7B, DHX34, DIP2B, DNTT, DRD3, EBLN1, EBNA1BP2, EDAR, EDEM2, EMP1, ENKUR, EXT1, EXTL1, F5, FABP12, FAM221B,
FAM3D, FCN3, FGF20, FGR, FLACC1, FOSB, FXYD3, GDF6, GFI1, GFI1B, GGN, GJA10, GJD2, GNAS, GPR12, GRIN2C, GSTT2B, GYPB, H4C11, HEXB, HRH4, HSD17B2, HSF4, IKZF3, INHBC,
INTS12, ITGA10, ITGAL, ITGBL1, JCHAIN, KCNMB1, KCNV1, KISS1, KLF1, KLHL6, KLK11, KMT2C, KRT23, KRT27, KRT3, KRTAP5-11, KRTCAP2, LAMP5, LAT, LCN15, LMNTD1, LOC112694756, LOC124906892, LOXHD1, LRRIQ4,
LRRN4, LRRN4CL, LRRTM4, LURAP1L, LYPD5, MAGEA6, MAGIX, MAP3K6, MAP4K1, MAP4K3, MED15, METTL15, MLIP, MLN, MOBP, MOV10L1, MR1, MRAP, MS4A5, MTFR1, MYBPC1, MYEOV, MYO16, NFIX, NHLRC1,
NME9, NMUR2, NOTO, NPIPB7, NRSN1, NUCB2, NUCLEOLIN, NUDT18, NXF3, NXPH4, OGDH, OTOR, PABPC1L2A, PADI2, PARVG, PASD1, PCDHAC2, PCDHB16, PDGFRA, PDRG1, PDXK, PHOX2A, PKP4, PLGLB2, PLPP4,
PMEL, PNLIPRP2, PPFIA1, PRDM11, PRG2, PRICKLE4, PRSS22, PRSS50, PSCA, PSG8, PTAFR, QTMAN, RABGGTB, RADX, RANBP3L, RAPSN, RBM39, RGS13, RIPK3, ROPN1, RS1, RSPH14, SCN10A, SCUBE2, SEC14L5,
SEPTIN12, SFTA2, SFTPD, SHC4, SIX1, SLC12A3, SLC22A14, SLC38A8, SLC39A11, SLMAP, SMOC2, SPATA45, SPEF2, SPHKAP, SPMIP10, SPMIP3, SPRR2F, SQOR, SSTR5, STK11, SUMO3, SYCP1, TAS2R5, TBC1D5, TCP11X1,
TEX14, TEX38, TLR7, TMEM129, TMEM213, TMEM229A, TMPRSS11A, TNFRSF19, TNFSF4, TP53TG5, TPH1, TRAM1L1, TRPA1, TRPC7, TSPAN9, TTC22, TUBA4B, UBE2Q2, UGT1A10, UGT2A1, VAV1, VAX2, VMAC, WDR64, WFDC6,
XKRX, ZC3H11B, ZFP92, ZGLP1, ZKSCAN5, ZMYND10, ZNF232, ZNF544, ZNF575, ZNF814, ZNF98
